Organism: Homo sapiens
Source: CM4AI KOLF21J CRISPRi Gene Perturbation Atlas, Harmonizome

Up-regulated genes (250):
LEFTY2 TAC1 RPS6KA4 OSBPL7 SGCG ALG10 CYP3A7 EFEMP2 CCDC71L SCT KIAA0825 ZSCAN20 ELFN1 SLC25A34 GGTA1 DRICH1 STX17 FTL ADISSP SLC35F4 ARR3 ZNF383 PCDHGB2 FAM86B2 C1QTNF9
WFDC10B ACSM3 C11orf52 SPDYE4 BRINP2 PTRH2 ZPBP COL6A6 ZBTB2 PTGES3L C9orf153 SLC22A5 UBE2D4 DNAJC30 CHMP4C NGF CRYL1 LOC122539214 PDE12 PNLIPRP1 MBNL2 H4C9 CPHXL VAMP5 RASSF9
PCDHGB1 FERMT3 PLA2G7 IL18BP MDH1B VPS72 CAMK2A ZNF804A CBR3 NANOS1 SEZ6 CTH ALPG PLEKHN1 NKX3-1 TSKU DYNAP ZNF222 ATAD3C APC2 GPR139 IRF2BP1 SIDT1 DEFB131B YIPF4
PRRT1B PLPP1 COLEC11 LCN12 STX1A EPAS1 CCDC74A BANF1 DCST2 POU2F3 SBK2 SYNPO2L SOX10 CYP26A1 SLITRK4 ZNF792 H2AC8 LIAT1 ARL8A BTLA RAB36 IL1A DNAJB7 NPIPB7 BMP4
NGFR TBX10 TBCK NANOGP8 GALNT4 RFPL2 ENKUR GEMIN4 CENPH SCNN1B TRIM54 CFAP144 LEAP2 FAIM2 LIF PCDH11X TCEA1 KCNIP4 SMYD2 DCSTAMP EPDR1 H2BC14 NAALADL1 CDKN2A ASAH2
ZFP28 SLC14A1 GPSM3 TTC23L USF2 HHIPL1 TMC2 SLC6A1 KBTBD7 BBS12 ZNF568 ZNF768 C6orf58 RAMP1 ADAM8 SPICE1 TRIM3 GPR82 IRF4 MYOZ1 ENTPD3 UBE2D3 FMO3 TNRC18 SLC22A7
ACRV1 NAGS GGA1 ATRIP ARHGEF33 TLR5 CACNB3 PCDHB3 FAM161B PIGZ RBM43 S100A14 LPO TAPBP MAFF NAPSA OR56A4 UPP1 EVI2A CDH17 RGPD6 AASS CDHR2 MYL6B MRPS31
OR2F1 TRIM73 ZFP57 STK31 TENT5C SLC14A2 CCDC88B BHLHE41 ELL3 SLC12A5 SOWAHD H2BC7 KRTAP13-4 INHA DSTN CLCNKB CBX4 TM6SF1 RBPJL TMED2 PRB3 CLEC4A TAOK2 PCDHGC5 PRSS3
BEST2 SERPINB9 PCDHGB7 TMEM179 CNTN4 HKDC1 TCN1 SIX3 CFAP44 WNT4 CXCL5 SLC2A2 STARD5 ASB4 DSG1 GABRR2 ACHE PASD1 ARF4 IL17RE RELN EGR3 HSPB8 IL17RC FUT3
ZNF799 CFP CD164L2 ADAM21 SPACA6 FGF2 AMPD3 WASL CFAP418 EVI2B DEUP1 MAPK12 H2BC8 ATP6V0D2 C6orf141 TNC WWOX CNTF SP140L PGM3 DRC12 SCOC REP15 NTNG2 LYPD5

Silenced gene: JPH1
